# ZNF558

Organism: Homo sapiens
Source: CM4AI KOLF21J CRISPRi Gene Perturbation Atlas, Harmonizome

Up-regulated genes (251):
ACSBG2, ADGRE1, ADTRP, AIFM3, AIRE, AKAP7, AMDHD1, ANKLE2, ANKRD62, APOA1, ARHGAP22, ARMC1, ASB17, AXDND1, B4GALNT2, BHMT2, BRD9, BRINP2, BSX, C1orf146, C1QTNF1, C6orf163, C9orf43, CALHM5, CBLIF,
CCL15, CCP110, CD200R1, CELA1, CELF3, CENPL, CEP295NL, CFAP107, CFAP99, CFHR5, CFP, CITED1, CLC, CLEC5A, COL15A1, COX7A2, COX8A, CPA5, CPHXL2, CRYBA1, CRYBB2, CRYBB3, CXCL1, CYB5A, CYB5R2,
CYFIP1, CYFIP2, CYP26B1, CYP26C1, CYP39A1, CYP4Z1, DEFB134, DHRS7C, DHRS9, DLC1, DMRT3, DMRTB1, DMRTC1, DNAJC5, DPYSL2, DRC7, DSG3, DYNAP, E2F1, EOMES, ERAL1, ERICH4, ETV3L, EVPLL, FAM135B,
FAM180A, FAM228A, FAM43A, FCMR, FETUB, FFAR4, FGL2, FOXS1, FZD1, GALNT5, GALR3, GAPDHS, GCNT3, GDF6, GJB1, GLYATL3, GOLGA6C, GORAB, GPD1, GPR26, GPR27, GSDMB, GYG2, H2AC7, H2BC1,
HAMP, HCRT, HCRTR1, HCRTR2, HELLS, HHATL, HNF4A, HTR3B, IL13, KCNA1, KCNAB2, KCNU1, KLHL2, L3MBTL1, LAPTM5, LILRB3, LMOD3, LRRC14B, LYPD5, MAGEA2, MIF, MKNK2, MLIP, MMEL1, MRC1,
MRPS9, MS4A4A, MT1M, MYBPHL, MYH7B, MYO16, MYOC, NDUFB1, NEK4, NEUROD1, NFATC2IP, NPC1L1, NPR3, NPY2R, NR2C2AP, NRL, NT5DC3, NUDT18, OCM2, ODF1, OPTC, OR10AG1, OR2A1, OR2A25, OR2D2,
OR4D2, OR52H1, OR56A3, P2RY13, P3H4, PABPC1L2A, PCDHA7, PCDHGA4, PCDHGA9, PDCD1, PDK4, PEAK3, PGBDF, PHACTR2, PIWIL3, PLA2G2A, PLB1, PLBD1, PLCB2, POF1B, POU3F3, PPARGC1B, PPEF2, PPM1E, PPP1R27,
PPP1R3G, PRKCQ, PRR35, PRSS36, PTGR2, PTRH1, R3HDML, RAD51AP2, REN, RNASEH2C, RNF227, RPL23, RPL7L1, RPLP2, RPS12, RPS28, RSPO4, S100P, SCN10A, SDS, SERPINA6, SET, SETSIP, SKOR2, SLC1A5,
SLC36A2, SLC6A18, SLC7A4, SLFN12L, SLITRK1, SLITRK6, SLX1B, SMIM43, SNCB, SNX4, SP100, SPACA9, SPACDR, SPATA22, SREK1IP1, SSTR3, STOML3, SUPT20HL2, SYTL4, TAF7L, TAL2, TARM1, TAS1R2, TBX1, TEKT2,
TEX13D, TFF2, TLDC2, TLR5, TM4SF1, TMEM86B, TNFSF13, TRIM15, TRIM26, TRIM42, TRIML1, TTC24, UBE2QL1, UCN, UGT1A7, UNG, VTI1B, VXN, WDFY4, WEE2, WFDC6, WFDC9, ZBTB10, ZEB1, ZNF208,
ZNF575
